Organism: Homo sapiens
Source: Harmonizome dataset LINCS L1000 CMAP Chemical Perturbation Consensus Signatures
Set type: small molecule perturbation
Association: gene-small molecule associations by differential expression of gene following small molecule perturbation
Measurement: gene expression by L1000 assay

Increased expression (231):
IL4R, SEM1, MORN1, RPS3, RPL30, RPL10A, GPX7, OSBPL9, ADRB3, HTR2B, FBN1, PRSS22, CRLF1, KIT, PLN, POLDIP2, PGM1, RPL9, CPA3, TNPO2, PLTP, DRC11, ST3GAL2, PSMB4, RPL13,
RPLP2, GJC2, RPS13, HINT1, MYL3, PSTPIP1, LIPE, C1orf35, APOBEC3F, PSMD4, FCER1A, PSMC3, TCAP, RPS6, RPLP0, PRDX6, SH3PXD2A, PITPNM1, GAMT, CCL18, REC8, COPS2, PDE1B, PIGP, PCDHB12,
CCNG1, PLCH2, PDE9A, PKD2L1, GJA4, TUBA4B, ZNF592, CNPY2, EVX1, VRTN, HADHA, DAPK1, MPI, PBX2P1, BOLA1, EPN1, ILF2, E2F5, DSPP, TNNC1, GUCA1B, MSC, HAPLN2, DNAAF11, KPNA3,
DDR1, MYCNOS, GBX1, MYH11, CRYZL1, TSNAXIP1, ABR, KCNIP2, STK24, PNLIPRP1, PSKH1, A4GALT, DOCK2, ADA, PADI1, PTGES2, CHRNB2, ADAM28, ARID3A, NDUFA7, UCHL1, ZBTB16, PIAS3, CAPN3, TUBA8,
RDX, PSMD11, KCNH4, TTPAL, FOLR2, NBR2, PGR, HMX1, ALDH18A1, CEBPE, LSM2, AGPAT2, SCAND2P, RHAG, BTN2A3P, NDUFV2, MANF, JUN, CYTH3, DLGAP1, TSPAN1, GLO1, RCN2, GPX3, MAPK9,
CUTC, FOXJ1, STK11, TPGS2, GALK1, CIDEC, PRKCG, RPS3A, NPEPPS, MTNR1B, MGAT3, KCNC2, ITGB3, BTF3, SLC18A2, CHRNA3, ABT1, PIGZ, FAM215A, MUC5AC, GEMIN7, MED28, SCNM1, CETN2, KRT83,
SERPINA1, PCDHB3, SEPTIN8, PSMA1, FAM124B, SIGLEC9, CASP4, TCF3, SLC37A1, HSPB7, PHKG2, KMT2D, RBM19, SDHB, GRK1, MMP14, TMEM161A, NPY1R, ZFTRAF1, CSTB, POM121, ERN2, RFX3, ARHGDIG, PSMB7,
FH, PLPPR3, OSGEP, ZNF106, GCNT1, MUC16, RBM17, GJA3, RPL35, BCL2L10, IL33, PSMA7, CELA2B, COQ3, RPL29, PSMA2, CCDC69, CHRNA2, TPPP, LAIR2, RBMX, PTPRCAP, ATP7B, BAG2, APEX1,
CYP1A1, RPS19, SLC18A3, LFNG, EEF1AKMT2, DHRS9, TULP4, TGIF2, TCTN3, DUSP22, LINC01260, MFAP2, CYC1, UPK1B, C8orf44, SLC35H1, DNAH7, RPS16, BORA, HOXD11, GRAP2, RPS14, CCNH, PRUNE1, NOS1,
SLC9D1, RPL26L1, TRIM25, TINF2, SALL2, TRNAU1AP

Decreased expression (224):
DDAH1, TSN, NCKAP1, NME1, FGF4, BUB3, STC2, RAP1GAP2, PTPRK, KCTD3, ARHGEF12, CNTN1, PLAAT1, ZNF263, FKBP1A, SLC16A2, EXT1, KAT2B, SGCG, ZBTB24, NPTX2, GNG12, HNRNPH1, RAB17, RNF10,
PBLD, SUN1, H2BC5, MSN, LIN7C, HNRNPA2B1, ARIH2, ARSJ, NLGN1, SIRT7, NPC1L1, ABCC8, ACADSB, NGLY1, UFM1, ITSN2, CA10, CAMSAP2, KLF11, PLK2, CCDC93, UBA5, MICAL1, RIC3, C10orf88,
DDX18, ZGPAT, SOCS6, ST3GAL1, INSIG2, CBLL1, ZNF302, DDX3X, NETO2, SEPTIN10, AIRIM, ZNF112, PCLO, UBR7, DLG3, SEMA3E, CYB5R2, PPEF1, IL17RB, MYBL1, PTPN18, CHAC1, SIRT1, ATG2B, LAPTM4A,
SOWAHC, TPP1, WDR45B, SDC3, CA5BP1, NGFR, ZNF23, SPRY4, AGFG2, F12, KRT12, IRF1, MYO9A, IL13RA2, EHHADH, ESM1, ZNF580, DENND2A, FUBP3, SOS2, BAG5, THAP10, FGF12, KCNJ3, TTLL7,
PIP, LINC00588, ARHGAP29, ST8SIA1, ECM1, ZRSR2, SCGB2A2, SLITRK3, FAM13A, ZNF480, INSL3, UBQLN2, MAPK8IP3, GPR19, ADM, TRAPPC2, YIPF4, NXT2, ARSL, PCNX4, WDCP, BCL3, DENR, SLC16A6, XYLT1,
TRA2B, RFNG, CLCN5, ACTR3B, RND3, HAUS6, CLPB, PLAAT3, CD5L, SEC14L1P1, GCC1, PTPRG, APPL1, SYNJ2BP, SEMG1, RPL23AP7, SLC25A16, ANK3, RAB11FIP5, DNAJC28, SNX16, CEP97, TRPS1, RAB3GAP1, CEP112,
APOOL, MKRN1, ALDH9A1, IPPK, PGRMC2, IFRD1, PCSK1, SCRN3, TRIM62, HMGN5, OR2B2, TUBA1B, PHKA2, TBC1D8, INPP5K, RRN3, CSRP2, SLC39A14, NEK1, GDAP2, ZP2, PRKAR1A, TMEM51, VNN2, SPRED2,
KLF10, REST, PCMTD2, BDNF, NONO, FOXJ3, SLC5A1, BLZF1, WWP1, RAPGEF4, ZNF45, ETAA1, PRR15L, GHR, DMWD, U2AF2, MKLN1, POPDC3, WWP2, RNPS1, ETNK2, SHCBP1, SRRD, HCFC2, RAD17,
TEX14, CILK1, HNRNPH2, UBB, NUDT15, LPCAT1, FSCN3, AADAC, PPM1F, SLTM, POLR3G, LONP1, VSIG10, TEAD1, CDH13, SSPN, H2AZ1, FBXO28, SEC23B, DCAF8, QSOX1, SMC5, RAB8A, OPRPN

Gene set: BRD-K42363982
